Organism: Homo sapiens
Source: Enrichr library LINCS L1000 Chem Pert
Set type: genes differentially expressed after treatment with a drug or compound
Resource: https://clue.io/

Up-regulated or higher (62):
ADH5 ALDH18A1 APIP APOBEC3A ARHGAP12 ARID4B ARL3 ATP6V0E1 C11orf71 CACYBP CAPN10 CCDC30 CCDC59 CCKBR CEP72 CEP76 CLEC1B CYP1A2 DNAJB2 DYNC1LI2 EDA2R EPCAM FSD1 HK1 IGF1R
IGHM IQGAP1 ITGB5 ITGB6 KNG1 KRTAP1-1 MYO1F NPEPL1 NPHP4 NPR1 NUS1P3 OR10J1 PKLR PLXNA1 PRCP PROS1 RAC2 RECK REEP4 RPA1 RPL18 RREB1 SLC3A2 SMNDC1 SORBS3
SOX11 SPINK2 SRC STK38 TBXA2R TCF12 TG TMEM223 TP53BP1 TRIM13 WNT7A WSB2

Down-regulated or lower (25):
ASGR1, KLHL21, ALX3, NOP14-AS1, ICAM3, BAZ2A, RAI14, APOC4, NRG1, ARHGAP35, BAHD1, CYLD, GPR161, TUBB6, AKR1C1, NOSIP, BCLAF1, ASGR2, GOLGB1, TRAPPC6A, AGK, ATP2C1, ATRX, BRD4, EEF1D

Gene list: CPC014 MCF7 6H-a8674-10.0
